Organism: Homo sapiens
Source: Enrichr library LINCS L1000 Chem Pert
Set type: genes differentially expressed after treatment with a drug or compound
Resource: https://clue.io/

Up-regulated or higher (12):
CPA2, C5, HSPH1, KRT10, POLR1HASP, ZNF862, NPY, BABAM2, PTK2B, ZPBP, ZNF839, COX7C

Down-regulated or lower (10):
AKR1A1 AUP1 DKFZP434A062 FGA ITGA2 KRT31 NRG1 PPP2R5D TM4SF1 ZSWIM1

Set: CPC015 MCF7 6H-gw 6471-10.0
